# MGS104 Human skel muscle mitochondrial encephalomyopathy v ctl PMID 15728662

Organism: Homo sapiens
Source: Enrichr library SysMyo Muscle Gene Sets
Set type: genes differentially expressed in disease samples or models against controls
Resource: http://sys-myo.rhcloud.com/

Up-regulated or higher (46):
- AC243756.2
- AC245389.1
- AMFR (autocrine motility factor receptor)
- ARG2 (arginase 2)
- ASAP3 (ArfGAP with SH3 domain, ankyrin repeat and PH domain 3)
- ASNS (asparagine synthetase (glutamine-hydrolyzing))
- ASS1 (argininosuccinate synthase 1)
- ATF5 (activating transcription factor 5)
- BACH1 (BTB domain and CNC homolog 1)
- BACH1-IT1
- CD36 (CD36 molecule (CD36 blood group))
- CDKN1A (cyclin dependent kinase inhibitor 1A)
- CDKN1C (cyclin dependent kinase inhibitor 1C)
- CFLAR (CASP8 and FADD like apoptosis regulator)
- CNKSR1 (connector enhancer of kinase suppressor of Ras 1)
- COX5B (cytochrome c oxidase subunit 5B)
- COX6A2 (cytochrome c oxidase subunit 6A2)
- COX7A1 (cytochrome c oxidase subunit 7A1)
- COX7A2 (cytochrome c oxidase subunit 7A2)
- COX7B (cytochrome c oxidase subunit 7B)
- CRYM (crystallin mu)
- DUSP1 (dual specificity phosphatase 1)
- EIF4EBP1 (eukaryotic translation initiation factor 4E binding protein 1)
- FRZB (frizzled related protein)
- MTHFD2 (methylenetetrahydrofolate dehydrogenase (NADP+ dependent) 2, methenyltetrahydrofolate cyclohydrolase)
- MTO1 (mitochondrial tRNA translation optimization 1)
- MYL6B (myosin light chain 6B)
- NCKAP1 (NCK associated protein 1)
- NDUFB1 (NADH:ubiquinone oxidoreductase subunit B1)
- NDUFB4 (NADH:ubiquinone oxidoreductase subunit B4)
- NDUFC1 (NADH:ubiquinone oxidoreductase subunit C1)
- NDUFC2 (NADH:ubiquinone oxidoreductase subunit C2)
- NDUFS5 (NADH:ubiquinone oxidoreductase subunit S5)
- NDUFS6 (NADH:ubiquinone oxidoreductase subunit S6)
- NDUFS7 (NADH:ubiquinone oxidoreductase core subunit S7)
- NDUFS8 (NADH:ubiquinone oxidoreductase core subunit S8)
- NUDT4 (nudix hydrolase 4)
- PABPC1 (poly(A) binding protein cytoplasmic 1)
- RYR3 (ryanodine receptor 3)
- SDHA (succinate dehydrogenase complex flavoprotein subunit A)
- SRSF5 (serine and arginine rich splicing factor 5)
- TAF15 (TATA-box binding protein associated factor 15)
- TRIB3 (tribbles pseudokinase 3)
- XPOT (exportin for tRNA)
- ZFP36 (ZFP36 zinc finger CCCH-type)
- ZIC1 (Zic family zinc finger 1)

Study: PMID:15728662
